# calcium pantothenate-3248

Organism: Homo sapiens
Source: Harmonizome dataset CMAP Signatures of Differentially Expressed Genes for Small Molecules
Set type: small molecule perturbation
Association: gene-small molecule associations by differential expression of gene following small molecule perturbation
Measurement: gene expression by microarray

Increased expression (99):
ACVR1B, ADAM19, AHNAK2, AKAP11, ARIH2, ARL4D, ASPH, B9D1, C3, CNNM1, CYP20A1, DEF6, DHRS7, DNAJB5, DUSP10, ECE1, EPHB2, EXOC7, FBXW10B, FCF1, FKBP8, FLT4, FOSL2, FRMD4A, GK,
GOSR2, H2BC14, HES2, HEY2, HSP90B1, HUS1, IL1RAPL2, JHY, JUN, KCNN2, KIAA0319L, KREMEN2, LIF, LIMCH1, LMAN1, LMO4, LRP2, LRRC8B, MACO1, MAGEB2, MED18, MET, MFAP3, MFSD11, MIA3,
MLANA, MUL1, NCOR2, NRF1, NYNRIN, OSBPL10, PCDHB11, PDE3B, PER1, PFKFB2, PHF3, PLAU, PLCD1, PLK3, PML, PTPN21, RHEB, RND1, RNF39, RUSC2, S100A6, SDHB, SDS, SEMA6A, SLC12A4,
SLC17A2, SLC25A23, SLC66A1, SLC7A2, SMAD1, SNCG, SOAT2, SPOCK2, STC1, STON1, STRA6, STYK1, SYNGR1, TBL1Y, TCP10L3, TMCC2, TNFRSF25, TRIM68, TSC22D2, TSPAN9, UCN, XDH, ZER1, ZNF134

Decreased expression (95):
ABHD14A ACAD10 ACTG2 ACVR2B ADCY7 ANKZF1 ARHGEF1 ATF3 ATP13A2 BCL9 BRPF1 C19orf73 CCNO CDC73 CIAO3 COPS7B DYRK3 EFHD2 EHHADH FAM131A FAM184A FAN1 FANCC FGD6 FKBP10
FOSL1 FOXRED2 FURIN GAREM1 GPATCH2L GPATCH3 GRB7 GTF2F2 GYS1 HGSNAT HSD17B14 IFT22 IL4R ISG15 ITPKB KRI1 LMNB1 LSM14B LY6D MACF1 MICAL1 MINDY3 MTCL1 NAA50 NALF2
NIPAL2 NPTX1 NXPH4 P3H1 PCDHA6 PCDHA9 PECR PGM1 PIGZ PLA2G10 PLEKHF1 POLH POLL PPP6R1 PRAMEF11 PRR4 PTPN14 PTPRU QSER1 RNF123 RP2 RPAP1 SAMHD1 SGMS1 SH3BGR
SIX1 SLC39A1 SLC68A1 SLC9A8 SPIDR SSNA1 STAG3 STAG3L1 STX5 TCEAL1 TM6SF1 TMC7 TMEM209 TNFSF13 TPCN1 TPST2 TSPYL2 ZCCHC24 ZNF74 ZNF778
